Organism: Homo sapiens
Source: Harmonizome dataset LINCS L1000 CMAP CRISPR Knockout Consensus Signatures
Set type: gene perturbation
Association: gene-gene associations by differential expression of gene A following perturbation of gene B
Measurement: gene expression by L1000 assay

Increased expression (248):
LYN HSPB1 PROM1 EGR1 HSPA1A MGP LCN2 PLAAT3 VTCN1 GABRP PTK2B PCP4 RHOB G0S2 BLNK IPO13 SMURF2 ALDH1A1 CYBA HERPUD1 AMIGO2 DEPTOR NPEPL1 MMP7 DYNLL1
SFRP4 CTSZ NEAT1 ENC1 ALDH2 H1-2 SMAD7 AMOTL2 CFD XIC LTF UGCG WASL CUX1 WDR7 STK26 TMT1A STK38 SLC38A1 CUEDC1 THBS4 TTC39A FIS1 MYO5C KLHL24
KMT5B NT5E CCNA2 TPSAB1 HOXC6 KLF2 POU2AF1 PNN ING3 ACSL1 TGFA NFAT5 ZNF423 NFATC3 BTG2 AKR1C3 SLC35D1 GAS6 LPAR2 APOD RGS5 RASA4 EPCAM BRD2 KRT23
CYBB MICAL1 S100P H2BC5 AEBP1 CAPN1 ESR1 CLDN3 MCM2 CCN2 BTG1 FNDC3B SSBP2 KRT19 UPF3A CERT1 MLXIP OSR2 DDAH1 CTBP2 GNA11 MT1E EVA1B ROCK1 CD14
TYMS AGAP1 POLR2D KRAS MBL2 PILRB RYBP EFHD2 RAP2A MED13 H2BC12 PLIN2 KIF5B TPP2 EML3 ABAT MEIS2 PELI1 ZNF91 VPS4B CILP KCTD12 MUC1 AGR2 GAREM1
KLK11 AREG ZBTB18 ANKRD10 DUSP6 UCP2 SMARCC2 CYP1B1 ARGLU1 ANKRD11 SCN3A RABGGTB CPM SNRNP70 EPHX1 HIP1R DNMT1 SORBS2 CKS2 S100A11 ENTREP1 VAV3 KRT7 ZBTB7A MZB1
RND3 SYNE1 BBC3 SQLE OLFM4 ADIRF WSB1 MCM7 TSPYL5 KANK1 SCPEP1 SFRP1 NBPF10 SKIC2 FRMD4B ACSL3 DGKZ GADD45A GRB14 SCGB1D2 HNRNPA0 CPSF4 ARID1A ANGPTL4 ZNF165
DAPK3 PTGIS SHB SIGLEC15 LIPG RSRC2 CSPP1 NFIB CUL3 ARHGEF7 NARS1 SPIN1 ARHGAP29 CD38 ECHDC2 IGFBP5 AKAP9 DPT EFNB2 VASP SERPINA1 ABCC5 KDM7A CASP2 TRAPPC8
PLAAT1 ZCCHC8 ATP8B1 BBX ASRGL1 HTR2B ZBTB16 SETBP1 ZSCAN18 NOTCH2NLA PLK2 SCAF4 SERPINA5 SLC24A3 PLAAT4 SRSF10 DPYSL2 KCNAB1 HIRA CLEC11A MINK1 AMPD2 NOTCH1 TFAM PHACTR2
S100A12 SLC4A2 CHAC1 CCND2 STK25 INSR CXCL1 MYB NAMPT PLIN1 C3orf52 USP3 IER5 SRPK2 PAX5 PNISR TESC CPT1A DDIT3 ANKRD12 ATXN7 FBXW12 TCF15

Decreased expression (250):
ADO, DNAJA3, AQP3, BEX3, EGR2, FABP7, TSPAN8, SERPINI1, ETFB, TYRP1, PSMD10, CA2, DAXX, GRB7, LAPTM4B, ANOS1, SLC6A8, PLAT, S100A7, SELENBP1, FGFR3, LCP1, IFITM1, GJA1, WNT5A,
CXCL14, CHN1, CPS1, SLC22A4, EIF1AY, PRKD3, HEY1, LAMP3, PTPRZ1, COPS7A, SELENOP, GPC3, TMEM45A, CALML3, SKP1, RPS4Y1, BPHL, PDE4B, ENO2, PRKCA, SLC2A1, CCR7, CD59, ACOT7, FABP1,
IFI16, SPRED2, TFPI, SET, SPINK5, GPM6A, ASH2L, PDLIM1, KRT1, NES, PHB2, NQO2, TMEM158, PRDX2, SERPINE2, CPVL, ENO1, SLC26A3, KRT17, TUBB2B, NAB1, CH25H, ACAT2, ADAT1, TNFSF10,
CRELD2, CLCN3, RPN2, LAGE3, SLC2A5, DPYSL3, CLCA1, CLCA4, UGT2B17, CXADR, CEL, TPI1, MBOAT2, LOX, PI3, SPARC, PADI2, TNC, A2M, EIF4EBP1, RNASEH2A, ATP1A1, PRDX6, SELL, BNIP3,
POSTN, MYO1C, GDI2, ATRAID, TARP, MARCKSL1, DDX11, TTLL1, KRT10, LGALS3BP, NIPSNAP1, SNCA, LTBP1, NTS, RPP40, PLP1, CCL22, MB, COL3A1, AFP, KCNN4, VCAM1, SMCO4, NLRP2, ENPP2,
BIRC5, HAT1, DNAJC12, LGALS13, FXYD3, NID1, ATP10B, CCT4, ABCC4, DLK1, MARCKS, NDFIP1, NHS, GBP1, TRIM36, KRT5, ERLIN2, FCMR, SI, CLNS1A, CREB3L1, ADGRE1, TMEM38B, XPO7, EPHB2,
TAL1, NRN1, GGH, CHEK2, TCEA1, BACE2, CENPE, LYPD3, PCYOX1L, JOSD1, AGT, PPBP, IFITM3, ACE2, MYBPC1, NELL2, NXT2, DKK2, ALDOA, PMP2, PSMD8, KRT13, ACTA2, POPDC3, SPRR1B,
NVL, FCGBP, KDM5D, EIF3I, FBL, SRR, RSL1D1, RGS1, DCTN4, TEAD4, PER3, MEP1A, PACSIN2, ALDOC, AK4, DSG1, UBE2Z, PPA1, GLO1, PECR, NIBAN1, MRPL24, ANKS1B, HAUS4, MSMO1,
SLC4A4, PGAP3, IL1RAP, MMP12, NUDT21, BAMBI, VSNL1, FABP5, SEZ6L2, HDAC3, TMSB15A, SLC25A15, CYBRD1, PAICS, PLGRKT, RTCB, CAMK2N1, ABCG2, TSPAN3, MOXD1, APEX1, PRMT5, UGT2A3, ZMYM3, STATH,
PRSS21, HLA-DRA, TUBB2A, PFKP, SERPINB6, SOX11, SEMA5A, TRMT2B, PRDX4, CASP1, LY96, CREM, ROBO1, DYRK4, LPAR1, CHMP7, ARPC5, SPRR1A, TOX, PHLPP2, TKTL1, ACP3, PGK1, ITGB2, FLOT1

Gene set: CACNA1H
calcium channel, voltage-dependent, T type, alpha 1H subunit. This gene encodes a T-type member of the alpha-1 subunit family, a protein in the voltage-dependent calcium channel complex. Calcium channels mediate the influx of calcium ions into the cell upon membrane polarization and consist of a complex of alpha-1, alpha-2/delta, beta, and gamma subunits in a 1:1:1:1 ratio. The alpha-1 subunit has 24 transmembrane segments and forms the pore through which ions pass into the cell. There are multiple isoforms of each of the proteins in the complex, either encoded by different genes or the result of alternative splicing of transcripts. Alternate transcriptional splice variants, encoding different isoforms, have been characterized for the gene described here. Studies suggest certain mutations in this gene lead to childhood absence epilepsy (CAE). [provided by RefSeq, Jul 2008] (NCBI Entrez Gene Database, 8912)
Link: https://ncbi.nlm.nih.gov/gene/8912
